# CPC002 HCC515 24H-kirromycin-10.0

Organism: Homo sapiens
Source: Enrichr library LINCS L1000 Chem Pert
Set type: genes differentially expressed after treatment with a drug or compound
Resource: https://clue.io/

Up-regulated or higher (34):
ACTB ALDH7A1 AMDHD2 ARHGAP12 ARL4C ATG12 ATN1 BCS1L BET1 BIN3-IT1 CDK1 CDK10 CEP85 CRB1 ECEL1 EPHX2 ESR1 FAS GCAT GLRX GNA11 GYG2 HEMK1 HNRNPH2 IGFALS
IL6ST KPNA6 MAP3K12 NPHS2 PLXNC1 PPP1R7 PSG3 XBP1 ZNF821

Down-regulated or lower (30):
- CACNG5 (calcium voltage-gated channel auxiliary subunit gamma 5)
- NR3C1 (nuclear receptor subfamily 3 group C member 1)
- ITGB5 (integrin subunit beta 5)
- EVI5 (ecotropic viral integration site 5)
- KLHL26 (kelch like family member 26)
- NPM1 (nucleophosmin 1)
- CDC14A (cell division cycle 14A)
- KHDRBS3 (KH RNA binding domain containing, signal transduction associated 3)
- IGFBP1 (insulin like growth factor binding protein 1)
- ATP2B1 (ATPase plasma membrane Ca2+ transporting 1)
- DPT (dermatopontin)
- IL16 (interleukin 16)
- MPP3 (MAGUK p55 scaffold protein 3)
- HUNK (hormonally up-regulated Neu-associated kinase)
- GOLGA1 (golgin A1)
- PRY (PTPN13 like Y-linked)
- PTPRC (protein tyrosine phosphatase receptor type C)
- CASP1 (caspase 1)
- PTPRJ (protein tyrosine phosphatase receptor type J)
- ARHGAP35 (Rho GTPase activating protein 35)
- KDR (kinase insert domain receptor)
- NOX4 (NADPH oxidase 4)
- KAT7 (lysine acetyltransferase 7)
- PDIA6 (protein disulfide isomerase family A member 6)
- CALU (calumenin)
- ADCK2 (aarF domain containing kinase 2)
- DMP1 (dentin matrix acidic phosphoprotein 1)
- IGFBP2 (insulin like growth factor binding protein 2)
- MLLT11 (MLLT11 transcription factor 7 cofactor)
- NCAPD2 (non-SMC condensin I complex subunit D2)
